Set: MTOR CPC014 NEU 24H:BRD-K99369265-001-01-4:10
Species: Homo sapiens
Database: KEA3, L1000FWD kinase drug targets library
Content: genes that change under drugs that target the kinase (L1000)

Genes (439):
ABCA8, ACSL1, ACTN1, ACTN4, ADARB1, ADAT1, ADH1B, ADH5, AGPAT5, AK4, AKR7A2, ALDH2, ANXA1, ANXA4, AP1S2, ARID5B, ARPP19, ASPH, ASS1, ATF3, ATF5, ATM, ATP6V0E1, AUTS2, BAD,
BASP1, BDKRB2, BHMT2, BMP7, BUB3, C1S, CADM1, CALD1, CAPNS1, CAPZB, CCDC85B, CCDC88A, CCL20, CCN5, CCND1, CCP110, CCR2, CD163, CD24, CDC42, CDKN1C, CDO1, CEACAM1, CEACAM5, CEACAM6,
CES2, CFB, CFD, CHAC1, CHEK1, CHRDL1, CHST15, CILP, CKB, CKS2, CLCA4, CLEC2B, CLGN, CNPY2, COCH, COL15A1, COL3A1, COMP, COX7A1, CR2, CRABP1, CREB1, CRIM1, CRYAB, CRYBG1,
CSGALNACT1, CSNK1E, CSRP2, CSTA, CTDSPL2, CTNNB1, CTSL, CTSZ, CTTN, CXCL12, CXCL13, CXCL6, CXCL8, CYP1B1, CYP2B7P, CYP4B1, DAXX, DDX42, DERA, DHCR7, DHRS3, DHRS7, DKK1, DLK1, DMD,
DNAJC12, DNTTIP2, DOCK10, DPP4, DPT, DPYD, DSTN, DTNA, DUOX1, DUOX2, DUSP1, EBP, ECM1, EGR3, EHF, EIF1, EIF1AY, EIF2S3, EIF3K, EMX2, ENO1, EPHX1, EPPK1, ETS1, ETS2,
EZR, FABP4, FAM13A, FAM171A1, FASTKD5, FBP1, FDFT1, FDPS, FGF9, FH, FHL2, FKBP11, FLRT3, FMO3, FMOD, FOLR1, FOXG1, FUT1, FUT4, FXYD3, FZD7, GALNT10, GAP43, GAS1, GATA3,
GLIPR1, GLRX, GMPR, GNAI2, GPRC5B, GRB7, GSTA4, GUSBP3, H2BC12L, H2BC8, HAT1, HCLS1, HEBP2, HERC6, HLA-DOB, HLA-DQA1, HLA-DQB1, HLA-DRA, HLX, HMGA1, HMGCR, HMGCS1, HMGN3, HNRNPL, HOPX,
HOXD1, HSD11B2, HSD17B7, HSP90AB1, HSPH1, HTRA1, ID1, IDI1, IER5, IFITM2, IFITM3, IGF1, IGFBP2, IGFBP4, IGHD, IGHM, IGKV1-5, IGKV3-20, IGKV4-1, IGL, IGLJ3, IGLV2-23, IL10RA, IL13RA1, IL13RA2,
ILK, IQGAP2, ITGAV, ITM2A, KCNN4, KDELR3, KLK5, KLK6, KLK7, KLK8, KRT13, KRT14, KRT17, KRT18, KRT23, KRT4, KRT6B, LACTB2, LAMA4, LAPTM4B, LDHB, LDLR, LGALS4, LGALS8, LGR5,
LILRA2, LRRC15, LTF, LY6D, LYST, MAB21L2, MAF, MAGEA1, MAGEA12, MAGEA3, MAGEA6, MAN1A1, MAN1C1, MAP3K5, MATN2, MCOLN1, METTL5, MFAP5, MGP, MICAL1, MME, MMP24, MMP7, MREG, MRPL19,
MSMO1, MT1F, MT1G, MT1H, MTMR4, MX1, NACC2, NBPF10, NCAPD2, NEBL, NELL2, NIBAN1, NINJ2, NKX2-1, NOTCH1, NPIPB3, NPY, NR2F6, NRG1, NTS, NUDCD3, NUDT9, OAT, OAZ1, ODC1,
OLFM1, OPN3, PADI2, PAEP, PAM, PARP2, PBX1, PBX3, PCMTD2, PCNA, PCSK1, PDE4D, PEG3, PELI1, PGAP3, PGLS, PGRMC1, PKP4, PLA2G2A, PLAGL1, PLBD1, PLEK, PLPP3, PLS1, PLXNB2,
POPDC3, POSTN, PPAT, PPDPF, PRCP, PRKD3, PRPS2, PRSS2, PRSS3, PSCA, PSD3, PTGER3, PTP4A1, PTX3, QPCT, RAB11FIP2, RAB20, RAB2A, RAB40B, RAB5C, RAI2, RAMP1, RARRES1, RFTN1, RFX5,
RGS4, RHOBTB3, RHOQ, RIN2, RNPEP, RPN1, RRBP1, RRP1B, RUBCNL, S100A1, S100A10, S100A14, SALL1, SAMHD1, SAR1B, SAT1, SCD, SCGB1A1, SDHC, SELENOP, SEMA3C, SEPTIN10, SERPINB1, SERPINB13, SERPINB2,
SERPINB3, SERPINB4, SERPINB6, SERPINE2, SEZ6L2, SFN, SFRP1, SFTPB, SH2B2, SH3BGRL3, SIDT2, SLA, SLC15A2, SLC16A3, SLC24A3, SLC25A4, SLC25A46, SLC27A3, SLC2A10, SLC39A14, SLC5A6, SLC75A1, SLC7A5, SMAD3, SMTN,
SNX7, SOD2, SOX4, SOX9, SPINK1, SPINK5, SPRR3, SQLE, STK26, STK38L, STRAP, SYNE1, SYNGR3, SYT11, TACSTD2, TAF15, TAGLN2, TAX1BP3, TBC1D31, TCEAL9, TCF4, TDO2, TEX2, TFAP2B, TGFB1,
THAP12, THBS1, TLE1, TM4SF4, TMEM255A, TMEM45A, TMPRSS11E, TMPRSS3, TNFAIP6, TNFRSF21, TNNT1, TPK1, TPP2, TSPAN12, TSPAN3, TSPAN5, TSPAN7, TSPYL5, TUBA4A, UBE2D3, UBE3B, UCKL1, VAMP5, VCAM1, VWA5A,
WARS1, WFDC2, WNT5A, WT1, XAF1, YTHDF1, YWHAE, ZDHHC6, ZMAT3, ZNF451, ZNF512B, ZNF652, ZSCAN18, ZYX
